Organism: Rattus norvegicus
Source: Enrichr library DrugMatrix
Set type: genes differentially expressed in rat or human cells and tissues after a compound
Resource: https://ntp.niehs.nih.gov/drugmatrix/

Up-regulated or higher (310):
Pik3ip1, Tle5, Adprhl1, Penk, Ldhb, Trappc6a, Fkbp5, Fhl1, Lrg1, Tacr1, Fcgrt, Rab29, Tst, Cox5a, Pttg1ip, Cisd3, Itgb1, Gda, Nob1, Thada, Mrpl43, Pola2, Hmgn1, Ephx2, Selenop,
Cyp2e1, Cdc42, Ctsh, Puf60, Got2, Rps6, Snrpel1, Ehd1, Cox8b, Rab11fip5, Sctr, Tmt1a, Gbe1, Tmod1, Dst, Tmem256, Ctsf, Mdh2, Cox6a2, Med1, Tcp11l2, Apoe, Lmcd1, Atp5po, Fmo1,
Ctnnal1, Araf, Mcl1, Rpl32, Arl8b, Ccdc47, Ppp1cc, Rnasek, Tmem82, Ndufa5, Rps3a, Bri3, Cops9, Psmc1, Tcp1, Tbca, Clu, Dusp7, Lmod2, Atp5mc3, Ccl5, Atp5f1a, Map2k1, Sult1a1, Sptbn1,
Mybpc3, Rpl10a, Gabarap, Dcn, Mylk3, Herpud1, Cryab, Baat, Ppm1b, Acaa2, Cdk19, Atp5mc2, Gpnmb, Use1, Ramp2, Rps11, Cxxc5, Sumo3, Bzw1, Psma6, Rpl29, Nr0b2, Fh, C1qc, LOC690109,
Ybx1, Popdc2, Map2k5, Ldaf1, Sorbs1, Snx33, Decr1, Ap2m1, Acox1, Pnp, Kansl2, Psmc5, Rpl39, Psma1, Psma5, Hspb6, Sparcl1, Fgl2, Rhoa, Wdr45, Coq7, RGD1561181, Rps15, Gpihbp1, Pgap6,
Tmem147, Canx, Pbld1, Tcea3, Tmed2, Eef1b2, Kmt5c, Srsf5, Tsc22d3, Ypel3, Lsm14a, Sfr1, LOC494529, Csrp3, Usp2, Igfbp6, Anxa5, Psenen, Rheb, Eif4ebp1, Rab11a, Pkig, Dram2, Pacsin3, S100a9,
Pts, Rpl23, Etfb, Lypla2, Zfp36l1, Rapgef5, Slc4a4, Bhlhe41, Aldh6a1, Mfge8, C17h6orf62-ps1, Ybx3, Fyttd1, Fam111a, Id1, Ptp4a3, Ankmy2, Ctss, Ndufaf8, Rps20, Fgf1, Cyp4b1, Rbm8a, Cert1, Pde4dip,
Ehd2, Pecr, Slc16a1, Tmed10, Mgp, Armc10, Rraga, Dsp, Ndufa10l1, Ece1, Ak3, Stat3, Prps1, Ptgr1, Ckm, Timm23, Idh3g, Dnajb6, Ddc, Echs1, Npm1, Rnase4, Pdk2, Nol3, Bag3,
Slc40a1, Prkag1, Gpc1, Plaat3, LOC685548, Eif3g, Atp6v1c1, Park7, Banf1, Ciapin1, Slc7a9, Pole4, Cd36, Zfx, Hbs1l, Nr1d2, Churc1, Hprt1, Ppp2ca, Jade1, Prdx2, Hmga2, Vdac2, Pln, Coq10a,
Tpt1, Arl2bp, Fam162a, Cisd1, Tns1, Rgs5, Parm1, Ephx1, Anp32a, Hspb7, Rack1, Atp5mc1, Rps8, Mfn1, Glul, Apoo, Eif3h, Sf3b2, Pxmp2, Adamts1, Tjp1, Nap1l4, Wbp2, Jam2, Txnip,
Mat2b, Oxr1, Cd63, Htra3, Klc1, Gstp1, Lamtor2, Rps10, Psmg1, Ppfibp1, Id3, Ctsd, Lzts2, Slc25a4, Sesn1, Cpt1a, Zfp36l2, Mypn, Slc25a20, Trnt1, Vps25, Psma2, Dhrs7c, RT1-Da, Hbp1,
Optn, Scn1b, Ube2b, Ppp1ca, Psmc2, Slc2a4, Cops4, Rock2, Prodh1, Kmt2b, Fmc1, Emc3, Agl, Ugp2, Eef1g, Perp, Ptpn11, Gpcpd1, Ivns1abp, Stmp1, Eif5, Itm2c, Napa, Rmnd5a, Vamp5,
Pnpla2, Ppp3ca, Sod1, Gadd45a, Prkar1a, Nfe2l2, Bfar, Pdk4, C13h1orf115, Tmem50a

Down-regulated or lower (290):
Acadm, Acads, Acadvl, Acot13, Acsl1, Acsl3, Acta1, Acta2, Adamtsl4, Adora3, Afg3l2, Akr1b1, Akt1, Akt2, Alas1, Alas2, Alkbh3, Ankrd9, Apln, Arap1, Arhgap21, Atf3, Atp1b1, Atp2b1, Atp5f1d,
Babam2, Bckdhb, Bckdk, Bmal1, Bola3, Bpnt1, Btbd1, Bzw2, C18h18orf32, C20h6orf136, Calm3, Camk1, Casq1, Casq2, Cav1, Cavin2, Cavin3, Ccdc141, Ccng1, Cd1d1, Cd74, Cdc5l, Cfap20, Cfl1, Chchd3,
Chordc1, Coa5, Col14a1, Col4a1, Col4a5, Col5a1, Col5a3, Cox10, Cox7b, Crat, Crybb1, Cs, Ctbp1, Ctdsp1, Ctsl, Cul3, Dctn5, Dennd5a, Depp1, Dffa, Dhrs11, Dlat, Dnaaf9, Dnajc15, Dnpep,
Doc2g, Dot1l, Dusp3, Dusp8, Dyrk2, Eci3, Eef2, Ehd4, Eif4e2, Eln, Eps8, Fabp4, Fam120a, Fblim1, Fbxl5, Fbxw11, Fbxw5, Fhl2, Flna, Fth1, Furin, Gask1b, Gja1, Guk1, Hacd1,
Hadh, Hcfc1r1, Hhatl, Hk1, Hltf, Hnrnpm, Hopx, Hrc, Hspa5, Hspa8, Hspb3, Hspe1, Htra1, Ibsp, Idh3a, Igfbp5, Immt, Inpp5a, Ints14, Iqsec2, Itgb1bp2, Ivd, Kgd4, Kiaa1191, Lage3,
Ldha, Ldhal1, Lgals1, Lgals3bp, Loxl1, Lrrc4b, Ltbp4, Lynx1, Macrod1, Manf, Marcks, Mavs, Mcrip2, Mef2a, Memo1, Mfn2, Micos10, Miga2, Mknk1, Mmp15, Mpc1, Mrpl16, Mrpl28, Mrpl45, Mrps23,
Mrps30, Mrps33, Mrps9, Myadm, Myh9, Ndrg4, Ndufa3, Ndufb10, Ndufb5, Ndufb8, Ndufs7, Ndufv2, Nexn, Nid2, Nisch, Nlgn2, Nnt, Nptxr, Nrep, Nudt4, Obscn, Ola1, Oxsr1, Pabir1, Pacc1,
Pacsin2, Pcca, Pcsk6, Pdlim3, Pgam1, Pgk1, Pgp, Phlda1, Phldb1, Phospho1, Phpt1, Pitpnb, Pkdcc, Pklr, Pla2g5, Plec, Plpp3, Plpp7, Plxnd1, Pmp22, Polr2f, Ppa1, Ppif, Ppp1cb, Ppp1r3c,
Prkar2a, Prkra, Prp2, Prph, Psmb3, Ptges2, Rab3a, Rab5if, Raly, Rbis, RGD1561117, Rhoc, Rnf10, Rpl10, Rpl6, Rpsa, Rrad, Rtl8a, Samm50, Sar1b, Selenof, Septin2, Serbp1, Serpinh1, Sert1,
Sfpq, Sgcb, Sh3bgr, Skic8, Slain2, Slc12a7, Slc25a3, Slc35f5, Slc38a2, Slc4a3, Sln, Smad5, Smpd1, Snapin, Snrnp200, Spag9, Sparc, Spink8, Srsf11, Stn1, Strip1, Stt3b, Suclg1, Sulf2, Tagln2,
Tfrc, Tigar, Timm10, Timm21, Tln1, Tmcc2, Tmem14c, Tmem38a, Tmem41a, Tmem65, Tnni3, Tnni3k, Tpm1, Tpm2, Tppp3, Trak1, Trak2, Trap1, Trappc2, Trappc2l, Trim35, Trim63, Tsc22d1, Tsc22d4, Tspan3,
Tuba1b, Tubb4b, Ubr7, Ucp1, Ucp2, Uqcrc2, Uqcrh, Vdac3, Vegfa, Wdr1, Wdr83os, Wsb2, Xirp1, Ywhah, Zeb1

Gene list: Terfenadine-750 mg/kg in CMC-Rat-Heart-3d
